Organism: Homo sapiens
Source: Enrichr library LINCS L1000 Chem Pert
Set type: genes differentially expressed after treatment with a drug or compound
Resource: https://clue.io/

Up-regulated or higher (46):
AARS1 ALDH2 ANKRD10 APOD AQP1 ASNS BCL6 CDK19 CES1 CHI3L2 CLDN10 CREG1 CYP1B1 DDIT4 DHCR24 EPHX1 ERBB4 EVI2A FADS1 FDFT1 GDF15 GPNMB H2BC5 HMGCR HMOX1
HSPA1A IGL INSIG1 JCHAIN KIF14 KLHL24 NTS PDZK1IP1 PLEKHB1 PRUNE2 PSAT1 PTGES PTN RAMP1 RNASE6 SCD SQLE SYT1 TSC22D3 UCHL1 WIPI1

Down-regulated or lower (67):
SET, CA2, CD24, BZW2, LOX, MRTO4, POLE2, MYBL2, CAST, UAP1, NRP1, TFF2, MICAL2, EIF4A1, AMIGO2, PHACTR2, LIMA1, CSRP1, FOSL1, ID3, THBS1, CAVIN1, SEPTIN11, BACE2, IGFBP7,
FHL2, ANXA3, RPL37A, PFKP, LIPG, MYC, H4C3, BMP2, CILP, MAFF, SERPINB5, SFRP1, ITGA6, TIMP3, FABP5, CAV2, PDLIM1, PAICS, CLTB, DKK1, CDC20, CYP27B1, HNRNPAB, EFEMP1, TUBB3,
TAGLN, CTNNAL1, SPRED2, TUBB2A, COL5A1, TPM1, PLAT, HEG1, RANBP1, SNAI2, CXCL14, IER3, CDC45, EIF5, NRIP1, MMP9, GADD45A

Gene set: LJP005 BT20 24H-foretinib-10
